Organism: Homo sapiens
Source: Harmonizome dataset NIBR DRUG-seq U2OS MoA Box Gene Expression Profiles
Set type: drug perturbation
Association: gene-drug perturbation associations by differential expression of gene following drug perturbation
Measurement: gene expression by RNA-seq

Increased expression (30):
C19orf33, COX7C, RPS9, UBA52, RPLP2, ARHGEF39, UQCRQ, FAU, IL1A, ATP5MF, RPL35, NDUFA11, POLR2L, RPLP0, COX5B, RPLP1, RPL31, MT1E, LSM7, RPS17, LGALS1, ANXA2, ATP5F1E, UBL5, MRPL41,
NDUFB2, RPS10, UQCR10, MCM4, RPS15A

Decreased expression (5):
NFATC1, WLS, LOXL2, VAV2, ADAM19

Set: BB-21-KE77_0.01uM
Dose=0.01uM, Enzastaurin, Protein Kinase PKC beta Inhibitors;Angiogenesis Inhibitors;Inhibitors of Signal Transduction Pathways targeting PRKCB, PRKCH, PRKCZ, RPS6KB1 (Novartis, 176167)
Link: https://pubchem.ncbi.nlm.nih.gov/compound/176167
